cinnarizine-5817
Homo sapiens, Harmonizome dataset CMAP Signatures of Differentially Expressed Genes for Small Molecules

Set type: small molecule perturbation
Association: gene-small molecule associations by differential expression of gene following small molecule perturbation
Measurement: gene expression by microarray

Increased expression (99):
- ABCB6 (ATP binding cassette subfamily B member 6 (LAN blood group))
- ADA (adenosine deaminase)
- AMFR (autocrine motility factor receptor)
- APBA1 (amyloid beta precursor protein binding family A member 1)
- AQP7 (aquaporin 7)
- ARID3A (AT-rich interaction domain 3A)
- ASTN2 (astrotactin 2)
- ATP2B2 (ATPase plasma membrane Ca2+ transporting 2)
- AVPR1B (arginine vasopressin receptor 1B)
- BEND5 (BEN domain containing 5)
- BRAP (BRCA1 associated protein)
- BTN3A2 (butyrophilin subfamily 3 member A2)
- CASR (calcium sensing receptor)
- CCL11 (C-C motif chemokine ligand 11)
- CD300C (CD300c molecule)
- CDC14B (cell division cycle 14B)
- CDON (cell adhesion associated, oncogene regulated)
- CEP162 (centrosomal protein 162)
- COPE (coat protein complex I subunit epsilon)
- CTNS (cystinosin, lysosomal cystine transporter)
- DNPH1 (2'-deoxynucleoside 5'-phosphate N-hydrolase 1)
- DOCK6 (dedicator of cytokinesis 6)
- EGR2 (early growth response 2)
- EHBP1L1 (EH domain binding protein 1 like 1)
- EPB41L1 (erythrocyte membrane protein band 4.1 like 1)
- ESR1 (estrogen receptor 1)
- ETV1 (ETS variant transcription factor 1)
- FBXW7 (F-box and WD repeat domain containing 7)
- FUT6 (fucosyltransferase 6)
- FYB1 (FYN binding protein 1)
- FZR1 (fizzy and cell division cycle 20 related 1)
- GABBR2 (gamma-aminobutyric acid type B receptor subunit 2)
- GABRA5 (gamma-aminobutyric acid type A receptor subunit alpha5)
- GGA2 (golgi associated, gamma adaptin ear containing, ARF binding protein 2)
- GLYAT (glycine-N-acyltransferase)
- HAUS5 (HAUS augmin like complex subunit 5)
- HDAC9 (histone deacetylase 9)
- HOXA4 (homeobox A4)
- IGHM (immunoglobulin heavy constant mu)
- IL27RA (interleukin 27 receptor subunit alpha)
- INO80B (INO80 complex subunit B)
- ITGB1 (integrin subunit beta 1)
- KIF1A (kinesin family member 1A)
- KRT75 (keratin 75)
- KRT86 (keratin 86)
- LPAR4 (lysophosphatidic acid receptor 4)
- LRRC8B (leucine rich repeat containing 8 VRAC subunit B)
- LRRTM2 (leucine rich repeat transmembrane neuronal 2)
- LTBP4 (latent transforming growth factor beta binding protein 4)
- MAPK8IP3 (mitogen-activated protein kinase 8 interacting protein 3)
- METTL25B (methyltransferase like 25B)
- MKRN3 (makorin ring finger protein 3)
- MUC3A (mucin 3A, cell surface associated)
- MYH14 (myosin heavy chain 14)
- NAV3 (neuron navigator 3)
- ODF2 (outer dense fiber of sperm tails 2)
- OPRPN (opiorphin prepropeptide)
- ORAI2 (ORAI calcium release-activated calcium modulator 2)
- OSGIN1 (oxidative stress induced growth inhibitor 1)
- P2RY6 (pyrimidinergic receptor P2Y6)
- PAIP2B (poly(A) binding protein interacting protein 2B)
- PALMD (palmdelphin)
- PGAP1 (post-GPI attachment to proteins inositol deacylase 1)
- PKP3 (plakophilin 3)
- PLXND1 (plexin D1)
- POM121L2 (POM121 transmembrane nucleoporin like 2)
- PPFIBP2 (PPFIB scaffold protein 2)
- PTGER3 (prostaglandin E receptor 3)
- PTPN11 (protein tyrosine phosphatase non-receptor type 11)
- RASSF4 (Ras association domain family member 4)
- RWDD2A (RWD domain containing 2A)
- SBNO2 (strawberry notch homolog 2)
- SEMA4G (semaphorin 4G)
- SEPHS1 (selenophosphate synthetase 1)
- SKIL (SKI like proto-oncogene)
- SLC11A1 (solute carrier family 11 member 1)
- SLC34A2 (solute carrier family 34 member 2)
- SLC48A1 (solute carrier family 48 member 1)
- SLC4A4 (solute carrier family 4 member 4)
- SMC1A (structural maintenance of chromosomes 1A)
- SNRPN (small nuclear ribonucleoprotein polypeptide N)
- SOS1 (SOS Ras/Rac guanine nucleotide exchange factor 1)
- STAT2 (signal transducer and activator of transcription 2)
- SULF1 (sulfatase 1)
- SUSD5 (sushi domain containing 5)
- SVIL (supervillin)
- SYCP2 (synaptonemal complex protein 2)
- TMEM120B (transmembrane protein 120B)
- TOX4 (TOX high mobility group box family member 4)
- TRAF3IP2 (TRAF3 interacting protein 2)
- TREX1 (three prime repair exonuclease 1)
- TRIM2 (tripartite motif containing 2)
- TSNAXIP1 (translin associated factor X interacting protein 1)
- ZBTB7A (zinc finger and BTB domain containing 7A)
- ZFTRAF1 (zinc finger TRAF-type and ring finger containing 1)
- ZNF24 (zinc finger protein 24)
- ZNF277 (zinc finger protein 277)
- ZNF778 (zinc finger protein 778)
- ZNF783 (zinc finger protein 783)

Decreased expression (100):
- CHRM3 (cholinergic receptor muscarinic 3)
- MAP1S (microtubule associated protein 1S)
- STAG3 (STAG3 cohesin complex component)
- LOC100127972
- ZNF197 (zinc finger protein 197)
- NADSYN1 (NAD synthetase 1)
- ALS2CL (ALS2 C-terminal like)
- PACS1 (phosphofurin acidic cluster sorting protein 1)
- PRRG2 (proline rich and Gla domain 2)
- TRAF6 (TNF receptor associated factor 6)
- HIVEP3 (HIVEP zinc finger 3)
- BAG4 (BAG cochaperone 4)
- SCN1B (sodium voltage-gated channel beta subunit 1)
- ANKZF1 (ankyrin repeat and zinc finger peptidyl tRNA hydrolase 1)
- LYPLA2P1 (LYPLA2 pseudogene 1)
- VASH2 (vasohibin 2)
- JHY (junctional cadherin complex regulator)
- ANKRD40 (ankyrin repeat domain 40)
- MACROH2A2 (macroH2A.2 histone)
- ZBTB3 (zinc finger and BTB domain containing 3)
- SIX1 (SIX homeobox 1)
- HMOX1 (heme oxygenase 1)
- SCAMP5 (secretory carrier membrane protein 5)
- SLC25A22 (solute carrier family 25 member 22)
- RAB5B (RAB5B, member RAS oncogene family)
- CWC25 (CWC25 spliceosome associated protein)
- IFT54 (intraflagellar transport 54)
- YIPF1 (Yip1 domain family member 1)
- LOC202181
- KLHL3 (kelch like family member 3)
- FAM131A (family with sequence similarity 131 member A)
- EDC3 (enhancer of mRNA decapping 3)
- OR7E47P (olfactory receptor family 7 subfamily E member 47 pseudogene)
- GALNT14 (polypeptide N-acetylgalactosaminyltransferase 14)
- PRR15L (proline rich 15 like)
- LPAR6 (lysophosphatidic acid receptor 6)
- CYP17A1 (cytochrome P450 family 17 subfamily A member 1)
- SUOX (sulfite oxidase)
- RABL6 (RAB, member RAS oncogene family like 6)
- RGL2 (ral guanine nucleotide dissociation stimulator like 2)
- FBXL6 (F-box and leucine rich repeat protein 6)
- ZNF747 (zinc finger protein 747)
- PAN2 (poly(A) specific ribonuclease subunit PAN2)
- KDM5C (lysine demethylase 5C)
- PPP1R3C (protein phosphatase 1 regulatory subunit 3C)
- CHAC1 (ChaC glutathione specific gamma-glutamylcyclotransferase 1)
- CASZ1 (castor zinc finger 1)
- CISH (cytokine inducible SH2 containing protein)
- LOC730101 (uncharacterized LOC730101)
- SETBP1 (SET binding protein 1)
- CDADC1 (cytidine and dCMP deaminase domain containing 1)
- CSGALNACT1 (chondroitin sulfate N-acetylgalactosaminyltransferase 1)
- FKBPL (FKBP prolyl isomerase like)
- RPUSD2 (RNA pseudouridine synthase domain containing 2)
- SIGLEC15 (sialic acid binding Ig like lectin 15)
- TNFSF12 (TNF superfamily member 12)
- NXPE3 (neurexophilin and PC-esterase domain family member 3)
- ANG (angiogenin)
- PORCN (porcupine O-acyltransferase)
- SP140L (SP140 like nuclear body protein)
- NDE1 (nudE neurodevelopment protein 1)
- KCTD7 (potassium channel tetramerization domain containing 7)
- BAP1 (BRCA1 associated deubiquitinase 1)
- KIF3A (kinesin family member 3A)
- TMEM131L (transmembrane 131 like)
- KIRREL1 (kirre like nephrin family adhesion molecule 1)
- ATF7IP2 (activating transcription factor 7 interacting protein 2)
- MXRA8 (matrix remodeling associated 8)
- OLFML2A (olfactomedin like 2A)
- INPPL1 (inositol polyphosphate phosphatase like 1)
- DNAL4 (dynein axonemal light chain 4)
- TOLLIP (toll interacting protein)
- EMC6 (ER membrane protein complex subunit 6)
- RNF220 (ring finger protein 220)
- NFKB1 (nuclear factor kappa B subunit 1)
- STEAP4 (STEAP4 metalloreductase)
- NOTCH1 (notch receptor 1)
- SLC35G2 (solute carrier family 35 member G2)
- ANXA10 (annexin A10)
- ATP13A2 (ATPase cation transporting 13A2)
- CXCL3 (C-X-C motif chemokine ligand 3)
- MPP1 (MAGUK p55 scaffold protein 1)
- TEDC2 (tubulin epsilon and delta complex 2)
- TGFB3 (transforming growth factor beta 3)
- SOBP (sine oculis binding protein homolog)
- MEIS1 (Meis homeobox 1)
- MAD1L1 (mitotic arrest deficient 1 like 1)
- THAP7 (THAP domain containing 7)
- RPAP1 (RNA polymerase II associated protein 1)
- PGGT1B (protein geranylgeranyltransferase type I subunit beta)
- SDF2 (stromal cell derived factor 2)
- BRAF (B-Raf proto-oncogene, serine/threonine kinase)
- LONRF3 (LON peptidase N-terminal domain and ring finger 3)
- USP27X (ubiquitin specific peptidase 27 X-linked)
- ZNF84 (zinc finger protein 84)
- NUDT2 (nudix hydrolase 2)
- MAP3K14 (mitogen-activated protein kinase kinase kinase 14)
- SDC3 (syndecan 3)
- SPAG4 (sperm associated antigen 4)
- CDKN1A (cyclin dependent kinase inhibitor 1A)
